# Ethylene Glycol-3525 mg/kg in Water-Rat-Liver-1d

Organism: Rattus norvegicus
Source: Enrichr library DrugMatrix
Set type: genes differentially expressed in rat or human cells and tissues after a compound
Resource: https://ntp.niehs.nih.gov/drugmatrix/

Up-regulated or higher (298):
C4bpb, Cycs, Psma1, Gpha2, Zfp598, Depp1, Ppif, Echs1, LOC103690178, Apoa2, Tmed2, RGD1565157, Rbp1, Ankrd13c, LOC366772, Scg5, Cpt1a, Rps3a, Grpel1, Ephx1, RT1-Da, Usp14, Son, Mtarc1, Acaa2,
Atp5mf, Kynu, Farsb, Icam1, Cfi, Psme1, Fech, Nek7, Rrp7a, C1qbp, Lrpprc, Cd63, Fundc1, Rnls, Maob, SULT1C1, Ufsp2, Pgcka1, Clta, Dennd5a, Pgam1, Rps20, Copz2, Polr2g, Nae1,
Cd14, Lyve1, Psmd6, Ctla2a, Rpsa, Adi1, RGD1564906, Atp5mc2, Cdh1, Cyp2e1, Avpr1a, Stat3, Diaph1, Npc2, Sorbs1, Ndufb11, Mtarc2, Nipsnap1, Atp5mc1, Cmpk1, Ivns1abp, Rnf128, Selenof, Gstm1, Gsta3, Itpa,
Akr1d1, Npm1, Lypla2, Trappc13, S100b, Derl1, Stard10, C3, Ca3, Rpp14, Urod, Vegfa, Stradb, H1f0, Psmc1, Nqo1, Ndufs2, Phb2, Rnasek, Urah, Ccl6, Fkbp1a, Dnaja2, Psme2, Xylb,
Ahcy, Etf1, Ugt2b15, Acox1, Usp5, Spp2, Tmed7, Cdc50a, Nob1, Dstn, Uqcrc2, Tpt1, Upb1, Timm23, Ndfip1, Il1rap, Slc10a1, Dusp7, Cd74, Tmed9, Ndufs6, Usp33, Eci3, Mbl1, Rpl23,
Clns1a, Lamtor2, Mrps12, Rbis, C2, Smpd1, Atp6ap2, C1h19orf12, Fndc3a, Plau, Fabp7, Uqcrh, Prdx1, Rps8, Micos10, Bcas2, Trir, Rad23b, Cars1, Auh, Nlrp6, Cdo1, Pole4, Decr1, Nifk,
Chpt1, Macroh2a1, Pnrc2, C10h5orf15, Rpl35a, Dpyd, Atp5pb, Mrpl17, Ninj1, Slco1a1, Orm1, Rps11, Uba2, Aldh3a2, Rpl6, Ppp2r1b, Cxcl1, Akr1c14, Snrnp25, Pigr, Nme2, Apoc1, Psat1, Mrpl43, Tspan12,
Timm10, Tmem97, Pabir1, Bzw1, Slc3a2, C1qb, Cnot10, Mdh2, Akr7a3, Cstb, Aldh6a1, Mrpl9, Eif4ebp1, Ece1, Smim14, Rps17, Ephx2, C4bpa, Ces1c, Ebp, Pttg1ip, G6pc1, Timm8a1, Ctss, Pgrmc2,
Vdac2, Tmem14c, Clec4f, Fth1, Cp, Plbd2, Nipsnap3a, A2m, Sult2a1, C1qa, Hspe1, Lcat, Osgin1, Pck1, Cxcl11, Cops4, Tmbim6, Fmo5, Sub1, Slc40a1, Tm4sf4, Tfam, Scp2, Ei24, Arf4,
LOC120101643, Lrp11, Btbd1, Kank1, LOC100910973, Srd5a1, Popdc2, Pacc1, Gdi2, Hsd17b2, Fam98a, Ldha, Psmb4, C1qc, Apcs, Rpl18, Gjb1, Snrnp27, Psmc5, Adh1c, C10h17orf58, Itih4, Pop5, Hdip1, Gsta2,
Slc16a1, Mrps35, Itih3, Serpina3n, Cept1, Ebpl, Cfl1, Serpina11, Retsat, Tyrobp, Apoe, Gclm, Rpl10, Eif2s2, Asgr1, Jtb, Marchf6, Hsd17b6, Sod1, Serpina10, Rpl29, Aif1, Zc3h15-ps3, Mrps30, Selenow,
Tmem50a, Tmem9b, Atp6v1f, Gamt, Nsdhl, Asgr2, Rps10, Calm2, Thada, Rheb, Rack1, Plrg1, Sod2, Cavin3, Lamp2, Stt3b, Lsm5, Rpl12, Psma6, Rcbtb2, Cyp2c6, Snrpel1

Down-regulated or lower (302):
Aadac, Abat, Abcb11, Abcc2, Abcc6, Abhd8, Abi1, Acadm, Acadvl, Acat1, Acly, Acox2, Acp2, Acsl1, Acsl4, Acss2, Acta2, Adora3, Adra2b, Adss2, Adtrp, Agpat2, Akr1a1, Alb, Amfr,
Anapc11, Anapc2, Ang, Apoa1, Apoa5, Arhgef19, Asic3, Tat, Atp5f1a, Atp5f1c, Atp5mc3, Atp5po, Azgp1, Baat, Babam2, Bach1, Banf1, Bkgd, Bsg, Bud31, C18h18orf32, C9, Ccdc47, Ccs, Cd302,
Cdv3l1, Cert1, Ces1e, CES5, Churc1, Cideb, Cisd1, Clpx, Clu, Comt, Copb2, Cops6, Cops9, Copz1, Cox7b, Cpb2, Cpn1, Creg1, Crem, Ctdsp1, Cth, Ctsc, Cxcl12, Cyb5a, Cyp1a2,
Cyp2a2, Cyp2c11, Cyp2c22, Cyp3a18, Cyp3a23-3a1, Cyp4f6, Cyp51, Cyp7a1, Dcxr, Ddc, Ddx6, Desi2, Dgat2, Dhrs1, Dio1, Dmgdh, Uox, Dnpep, Dus1l, Eef1b2, Eif2s1, Eif3g, Enpp3, Ethe1, Faap24,
Fabp1, Fads2, Fasn, Fbxo9, Fbxw5, Fcna, Fgb, Foxa2, Furin, Gbe1, Gc, Gckr, Gda, Ghdc, Gldc, Glod5, Glul, Gnb1, Gnmt, Grhpr, Gstt3, Guk1, Haao, Hacl1, Hadh,
Hao2, Helz2, Hexa, Hikeshi, Hmgcs1, Hmgn1, Hnrnpm, Hp, Hrg, HSD3B, Hsd3b7, Hspa5, Hspa8, Hspb3, Ibsp, Idi1, Inhbe, Insig2, Isca2, Katnbl1, Khk, Pnp, Klkb1, Lamp1, Lamtor4,
Ldhd, Lrp1, Ltap1, Macrod1, Mag, Manf, Map2k5, Mat1a, Mcee, Mgat4b, Mgst1, Mif, Minpp1, Mpc1, Mpp1, Mrfap1, Mrpl15, Mrpl30, Mrps5, Msmo1, Mst1, Mvd, Mvk, Mxd4, Myd88,
Naxe, Ncln, Nfatc4, Nfe2l2, Nit1, Nlgn2, Nnt, Nomo1, Notch2, Nptxr, Nr1h3, Nr1h4, Nrep, Nubp1, Otc, P4hb, Pah, Park7, Pdia3, Pecr, Perp, Pfkfb1, Pgap6, Phpt1, Pitpnb,
Pklr, Plg, Plpp3, Pmpca, Pmvk, Polr2i, Pon1, Ppa1, Ppdpf, Ppp1ca, Ppp1r3c, Prelid1, Prodh2, Prph, Psmb3, Psmb7, Psmd4, Pts, Puf60, Rab17, Rai14, Rarres2, Rbbp7, Rbm8a, Rcl1,
Rdh11, Rida, Rnase4, Rpl10a, Rpl32, Rps15, Rps19, Rps6, Samm50, Sar1b, Sdc2, Sdhb, Sdhd, Sec63, Selenbp1, Selenop, Serp1, Serpina3m, Serpind1, Serping1, Serpini2, Sert1, Sigmar1, Slc22a18, Slc22a7,
Slc25a25, Slc25a30, Slc2a2, Slc37a4, Slco2b1, Slpi, Smad5, Snw1, Socs2, Sparc, Spcs3, Srsf5, St3gal6, Stac3, Stap2, Suclg1, Sult1a1, Sult1e1, Sumo3, Swi5, Taldo1, Tbca, Tcp1, Tln2, Tm9sf2,
Tmem150a, Tmem176a, Tmem205, Tmem223, Tmem256, Tmpo, Tprg1l, Trap1, Trnt1, Tsc22d1, Tsku, Tst, Ttn, Tubb4b, Txn1, Ugdh, Ugp2, Uqcc2, Uso1, Vamp4, Vkorc1, Vtn, Wbp1l, Wdr83os, Wfdc2,
Ybx1, Zfp36l1
